Organism: Homo sapiens
Source: Enrichr library RummaGEO DrugPerturbations 2025
Set type: genes differentially expressed after treatment with a drug or compound
Resource: https://rummageo.com/

Up-regulated or higher (679):
SLC38A3, ARHGAP29, DOK4, CDK5, ITPRID2, KLHL12, IRF2BP2, TRIB2, TENM2, IQGAP3, FBXL16, DENND2B, FLT1, RIMS3, IAH1, TARBP1, DIAPH2, NFKBIZ, PXMP2, GHDC, HS6ST2, NIPSNAP3A, KIRREL1, LRRC3B, GRIN2C,
CORIN, TIMP3, FNDC4, TRPC1, AGXT, PGM1, ATAD3C, EDEM1, PNMA3, SLC44A1, PDIA6, SCRN1, MRGPRF, NUP210, NEXMIF, ARHGAP31, HRNR, VAMP8, GPR137B, KDM6A, RNASEH2C, NPC1, SORBS1, DPYSL5, MAT2A,
UBE2A, TLL1, MMD, BEX2, TENT5A, RIMKLA, ADARB2, PDZD4, KIF16B, CELSR2, ERO1B, STEAP3, SCCPDH, LLGL1, EIF5A2, ARK2C, SDC1, ATP2B1, DPYSL2, TGFBR3, CCDC69, GTF2H5, LAPTM4B, SLC36A1, MIER1,
ZNF202, HADHB, B4GAT1, AGO4, WLS, POU3F2, CASP8AP2, MAPKAPK2, ARNT2, FANCG, CDH19, MICOS10, TMEM106B, PCBP1, PTPN9, CHST15, PRKAA2, QKI, GPR27, SORL1, NDRG2, SLC30A3, NHSL1, PHLDB2, FUT9,
NAV1, WNT5A, LMO4, LRATD1, CHPT1, USH1C, GPR176, FRMPD3, SLC35D1, OGDHL, RTN4RL1, LY6H, KIF5A, OCRL, CCDC74A, ADCY8, AUNIP, LZIC, RPL15, SLC2A9, GJD3, ASPH, CADM4, SLC4A2, CELF4,
MTHFD2, MAP3K21, REEP2, FHL2, PRKD1, TMSB15C, ACAA2, MRAS, HPSE, CDON, LPCAT4, KCNK1, MED12L, RIMS1, PKIA, WDR17, RNF103-CHMP3, NCOA3, CCN3, GKN1, SLFN13, LGALS3BP, CNTNAP3B, ADIRF, EFR3B,
CNTN5, UBE2E3, KLHL5, CLDND1, CFAP300, TCEA2, SRGAP2, MSI1, FAM135B, NOVA2, FAM120C, ALDH2, TRPS1, DOK1, ULK2, GM2A, ZBTB47, VANGL2, SLC25A24, MECOM, ITPR1, TNS1, PKDCC, BEX5, ABCB7,
WSCD1, NBAS, RAB27A, NECTIN3, OAT, SLC4A11, ABCA1, P3H3, PRDM13, BMERB1, PSME1, ZMAT1, RHOB, CYFIP2, ARAP3, INPP5J, SLC22A17, TNNC1, XAGE1A, SSR4, DDOST, SGCE, TCEAL1, RTL5, APBB1,
SCARA3, WDR54, HDAC6, SSTR5, KCNIP3, STAT5B, LGALS8, TMEM205, GRB10, PLA2G2A, SLC66A3, TESK2, ATP6AP2, TOR3A, GSTT2B, REEP1, STMN1, IGFBP3, MCUB, SALL2, TNFAIP2, GNG4, F8, ABCC8, SLPI,
ZNF496, NRM, RPL36A, SELENON, SNX7, ENO2, GDI1, ICA1L, AGBL5, BCAT1, TOP2A, SEMA6A, HAUS4, GOLIM4, EPCAM, HOXA13, ZDBF2, GALNT17, CPSF3, FAM20C, SOD2, ID2, FBLN2, GPR137, IGFBP5,
ZSCAN18, GNAO1, RIMS4, CNTN4, AREG, RAB39B, TBX20, SH3RF1, CRTAP, HTRA1, MACIR, TMSB10, PRKD2, NUDT11, UBE2Q2, SPIN4, TRIM45, ATAD3B, ZFP36L2, CYTH3, NEDD9, SEMG2, NXN, PTBP2, TCEAL2,
ZNF514, NAP1L2, DMKN, CLCNKA, KLHL35, CCDC74B, EPHB2, TRMT61B, ACTG1, DYNLT3, KHK, GAGE12F, CRTAC1, COLEC12, CHST2, PLXDC2, IDS, PORCN, PRX, THBD, PGAP1, BCOR, SERTAD4, MAGED2, HUNK,
RTKN, KLF11, DEPTOR, LRRN1, MMP12, COL5A1, THNSL2, NEURL1B, KCNH2, ZNF250, GDAP1, GALM, ADRA2C, DNAJC6, BMP8B, TSPAN6, ARHGEF19, PGCKA1, EPAS1, FBLN1, MEX3A, ENTREP2, PLPPR1, TTF2, BSN,
DDC, CHRDL1, SLC25A15, ADD2, PRDX1, DAAM2, TACR1, S100A13, LRRTM1, RPS20, VAV3, KCTD17, C3orf70, ARHGEF3, CENPW, STK26, PHC2, SERPINI1, VTA1, PEG10, OTUD3, IL13RA1, GLUL, INHBA, SMIM10L2B,
PIR, AIDA, PDE7A, B4GALNT1, TNFRSF10D, CHST14, GYG2, RGL3, NLGN1, NFASC, ZBTB18, CITED2, LPL, ARMCX4, PAX1, SESTD1, HNF1B, FUZ, FIGNL1, LOC102724428, DPH3, PLAAT3, LARS1, FCHSD2, VASH1,
TLCD4, YBX2, UQCRH, ANTXR1, UGT2B15, APH1A, CACNA2D2, PM20D1, FAM131C, FGF13, RPP25, ACOT4, SMARCD3, NBDY, CDC20, MTFR1L, ELF3, GALNT15, CNN2, PLEKHD1, SDC3, EEF1B2, CT45A10, ACOD1, CKMT1A,
LRRC61, GASK1B, GDPD5, IL17RD, BAMBI, MOB3C, GALNT14, DYRK3, RPS12, PLGLB1, DCBLD2, TGOLN2, CAMK2N1, EPHA10, PRRT1B, ABI2, RFLNB, ELOVL6, C12orf75, PDLIM2, MFSD6, STXBP5L, TSC22D3, TEX261, PDE6D,
LAMB1, DNAAF3, ADISSP, ANP32E, LRRTM4, OBSL1, ETHE1, NCAM1, METTL3, CTNND2, ZNF711, UBB, TMEM59L, ZNF629, HSD17B10, SH3PXD2B, KIAA1191, PRRT2, APLP1, PHYH, TMCC2, MUL1, ITGA1, SERPINH1, MAGEA10,
PRIMA1, RTN1, TRMT11, TSPAN7, ZNG1E, ERI3, KCTD3, SIVA1, PPIAL4G, BMP8A, SDC2, PDIK1L, SLC1A1, MCC, USP11, BMAL2, PRKAB2, DNAAF9, DMBX1, CDH26, TEX15, ADGRB2, TMOD2, DHFR, LDLRAD4,
MYLK, FBXO2, AK5, SEPTIN3, HACE1, SYT13, GPC3, FYN, RPUSD3, GSTM3, GFRA1, ACSL5, NDUFA1, LAGE3, RPIA, CD99L2, DENND2A, AHNAK2, RND3, TUBB4A, ATP13A2, PCBP4, NREP, ST6GALNAC6, TSHZ3,
GOLT1A, CHTOP, SRR, TNIK, LGALSL, CKMT1B, RNASEH2B, FUNDC2, AMIGO1, EMC1, TGFA, GLB1, EGLN3, P4HTM, ZBTB43, DENND1B, LRRN2, RGS9BP, B4GALT2, ATP1B1, TMSB4X, FXYD5, HMGN2, HDAC1, YWHAQ,
XPR1, PHF10, SCAMP5, RFX3, ZNF703, SYT4, RNF181, GLDC, PHACTR1, LIN7A, LHX4, ETF1, ACSF2, INKA2, EPB41L2, VAMP2, ATG3, HPCAL4, TUBA1A, CCDC169-SOHLH2, RPL22, ANXA9, ETNK2, PGBD1, RGS11,
SLC4A4, MATCAP2, NRSN2, SNX12, MAN1C1, KCNS3, NPHP4, SLC7A2, DOCK10, STXBP5, FOXI3, PLP2, KHNYN, GSDME, GDE1, ZNF81, NAB1, UNC13C, IFIT5, SMARCA1, ARHGEF17, DDX1, LSM11, PARK7, RSPO4,
PHF19, PIANP, PRKAR2B, FN1, SLFN5, EFCAB14, CKS1B, P2RX5, ATP12A, EBF2, ADCY1, ANKRD29, VIPR2, CEP85, ITGB1BP1, TPBG, PRAC1, PKNOX2, PNRC2, DHX36, SIPA1L2, PFKP, LZTS1, SLC4A8, SLC5A6,
FAM169A, DTX3, SLC23A1, MAST4, STAC, ASPNAT, MARK1, PTPRN2, CCDC80, ZFTA, KLF13, ADRA1A, FMNL2, STBD1, GABRG3, CFL2, OTUD7A, KCNG1, ALDH7A1, SLC18B1, SNX17, IFT172, HS3ST1, ZC3H12B, SORT1,
LDOC1, SUSD4, NLGN4X, ITM2A, DRP2, RET, SYT17, PHTF1, PLCH1, ERFE, TRNP1, FKBP9, LTBP1, DSTYK, CHRNA3, RPS4X, RPSA2, PRDX5, CA9, PSMB4, NEFL, UBL4A, SEPTIN8, SLC1A4, NRP1,
EFNB2, TAF9B, MAPRE2, ASAP2, SFRP1, DALRD3, PLEKHA2, SMOC2, HADHA, RADX, TXN2, ALDH1L2, LRRC31, CETN2, TSR2, UGT2B17, ATRAID, CHST10, UBE2L6, EYA4, ABLIM1, FBXO44, PBX1, IGIP, NDN,
E2F1, NENF, ITGB4, MTURN

Down-regulated or lower (566):
BCCIP, MLEC, MTMR2, GATB, NFIB, ZNF43, GART, POLR3E, H2BC12, LMAN1, NT5DC3, ALPK3, RPL6, PCYT2, CYP4F11, TBK1, SLC39A8, LIMS1, ZNF75A, DARS1, PDXDC1, ADAM9, ANAPC7, KIAA0586, MRPS35,
KBTBD6, ELL2, ELK4, CCNF, ZNF610, MARF1, MALL, SLC61A1, TMEFF2, SMCHD1, GUCD1, IDH1, NLGN4Y, EFNA5, ZNF70, LRIG1, RAB21, GSR, MCTP2, ZNF814, CHRNA2, ARFGAP3, JAG1, CDK19, G3BP2,
ADCY6, MACROH2A1, ZNF354C, RPS6KC1, C9orf152, CHORDC1, GREB1, FARSA, LSM14A, UNC5C, DIAPH1, TFPI, RAB3D, ISYNA1, TALDO1, MALT1, NPIPB5, MYO1B, ADGRG6, RBM19, SIDT2, HNRNPA1, LONP2, SLC45A3, GPRIN2,
PVR, CNOT1, NANS, ADGRE5, APMAP, MTDH, PROB1, TPT1, LMBR1, PDP2, SMARCC1, COQ4, CENPN, ZNF274, AP2A1, PPFIBP1, GTPBP1, EBAG9, CAB39, PRKAR2A, SETD7, PCSK5, TRIM27, NKX3-1, URI1,
ARHGAP10, ABCC1, INSIG1, CUL4A, PPP1R14C, ELOVL7, MBNL1, REST, GNPDA1, LDHB, ECI2, THRB, FNIP2, SMAD9, NIPSNAP1, H2AC6, SPRYD4, AKT2, UQCRC2, SNRPA1, TENM1, LACTB2, CCNH, ATG9A, MYDGF,
PXDN, AKAP8, SLC35F2, SCARB1, NDST1, VPS37B, EPHX2, USP32, PHF14, KIF21A, ZNF793, FAM162A, SPG7, CUL4B, SRP68, CCND1, MMP16, ERGIC2, TRIM14, SERBP1, FECH, IGF1R, MARVELD1, C1orf116, ASMTL,
SLC39A7, HNRNPM, NEDD4L, ARF3, MAPK6, B4GALT1, EIF4E, MIURF, PI4KA, MIDEAS, DNAJA3, TJP1, NUP98, METAP1, GALNT15, HERC3, USP21, EARS2, SLC38A4, PLK1, NPNT, ATP5PF, FAM53C, PTPRM, SH2D4A,
STAT3, BCL2L13, GSPT1, PHF3, TSPYL1, LETM1, KARS1, MMP1, DNAJC1, TMEM164, LRRC59, H3C7, HCN2, ADAMTS20, YWHAG, ASAH1, DBF4, SLC11A2, CAB39L, NETO1, DOCK9, VPS35, DIP2A, ERBB3, SNRNP35,
DNAJC3, KCNMA1, CHFR, UBXN8, ANO7, PLPP6, MINDY1, ZFAND3, CKB, DNAJA2, RAB3B, GOT2, ACLY, SYNJ1, MCM3AP, ZNF480, STEAP2, NOSTRIN, TMEM87B, FKBP15, ATG2B, MYO5C, VMP1, SLC39A6, SEC61A1,
IVD, TPD52, MRPS18B, CES2, RASSF3, TOX4, SORD, BMPR1B, COG3, KCNN2, TRIP12, LRBA, ZNF91, CREB3L4, PITRM1, PRUNE2, SRPK1, ADAMTS1, PCCA, LPAR3, NF2, RSL1D1, PICALM, SKIC2, NUP188,
TMPRSS2, MMACHC, PGAM5, IQGAP2, ACOX1, VPS4A, MAOA, RBM47, STK39, UBE3B, CAMKK2, MRPS27, SHROOM3, TNRC6B, H1-2, ZCCHC2, ACACA, DBI, FGFR3, SBNO1, TMT1A, ZNF253, PSD3, RREB1, ACOT9,
GTF2F2, ARIH1, MRPL43, SLC35F5, ILF3, ZBTB16, ARHGEF12, KIAA1671, SORBS2, SCARB2, ADARB1, TBL1Y, DDX55, TMEM120B, ATP6V0D1, SGPP1, ALDH6A1, OSBPL2, LCOR, CADM1, BAZ2A, TBC1D9, CRISP3, UBE2G2, TPD52L1,
OSBPL8, ZNF880, BDH1, EFS, ABHD2, JPT1, CLCN3, TNFAIP8, ZNF891, SLC44A2, INTS6, POTEI, TRPM4, ACSL3, BANK1, PPM1H, ZNF791, SON, CC2D2A, USP15, EIF4G2, CYB5D1, CLDN12, CLN8, PDLIM5,
LAMA4, CNNM1, UBR3, TBC1D1, ZFHX3, GRHL2, XPO6, MTRF1, TTC39A, ESCO1, PLA2G4F, ABCC4, SLAIN1, ZNF66, TRPM8, VARS1, TMTC2, PPP3CA, CSNK2B, GOLGA3, PCDHB16, NDRG1, PLK2, RANGAP1, MYCBP2,
RDH11, RCC1L, TIMM50, TNRC6A, ZC3HAV1, DGLUCY, REPS2, VCY1B, TIGAR, COLGALT1, ZNF229, EME2, EIF4EBP2, WSB2, PLCB4, ZNF585B, GUCY1A1, STK38, YIPF2, RHOU, CIAO3, MCMDC2, HIVEP1, PAK1IP1, DCAF6,
MTMR9, MYO6, CS, VEZT, EFCAB12, MIMS2, PIK3CB, SAP18, STAP2, NUP62, HECTD1, SLC22A3, ZDHHC7, GALC, SASH1, SEPTIN11, ZNF207, CERS4, PRR14L, TRIM5, CHD7, KMT5B, TDP2, BHLHA15, FAM13A,
URB1, AHNAK, FKBP4, ZFYVE21, GPD2, STAT5A, FKBP11, SELENOP, PTBP1, RNF10, DDTL, TAB3, THUMPD1, CHAMP1, MTERF4, SETDB2, DUS1L, USP9Y, ZNF677, KCTD5, GUCY1B1, VDAC1, COG8, EPHA6, ATOSA,
REX1BD, SEL1L3, ERVK3-1, NSUN2, ZBTB10, HARS1, GNMT, MCCC1, LRP12, PTPN11, DEPDC1, LONRF1, TXN2, NRIP1, EPS15L1, FLCN, SLC6A4, BCAP29, SLC10A7, CANT1, PMEPA1, ERGIC1, FBXL17, NLRP2, GHR,
SKI, PPFIBP2, POLR3B, SLC38A1, TM9SF2, FAT1, MPHOSPH9, RPS4Y1, GCNT1, SLC44A4, CFAP97, SEC24D, TRUB2, ADH1C, CCDC6, TBL1XR1, SOCS2, USO1, JPT2, MRPL44, NUP93, ZNF587, FKBP5, STK24, PEX26,
EPHA3, MAF, FAHD1, CCDC47, ALDH1A3, NPIPB13, AFF4, DST, RPL7L1, ATG13, ELOF1, ZFC3H1, ACADSB, MMAB, PLA2G12A, CSTB, AMACR, USP22, DSG2, FYRD1, LRATD2, DEF6, MBNL2, MPV17L, SCAF11,
UFM1, FAM32A, ZNF883, SNUPN, GGCT, ZNF544, DUSP16, NFAT5, LSM4, EIF3J, ZDHHC5, CBR1, NBEAL1, DHCR24, TXNRD1, DIABLO, PNPO, TMPO, EPB41L4B, CRYBG1, KLHDC4, TBC1D4, TMEM192, MCCC2, ANK3,
FNDC3A, MMS19, SEC62, EEF2K, DDX3Y, LIG4, MMAA, ARHGAP1, ALOX15, DAAM1, FRY, PLEKHB2, MYH13, SLC2A12, H2BC11, H4C15, PHLDA3, AGFG2, GLMP, GPNMB, LDLR, WHAMM, ELOVL5, TBC1D30, RAB26,
NAALADL2, ZFY, RGS2, KDM4B, SLC9A2, C6orf132, UAP1, LOC112694756, SNAPC2, PPFIA2, DHRS7, DENND1C, RGS3, TRIM38, PLPP1, PDCD4

Gene set: GSE147876,GSE147877 2 V 0 ENZALUTAMIDE HUMAN
Study: GSE147876, GSE147877
